Gene list: CPC018 SKB 24H-cirazoline hydrochloride-10.0
Species: Homo sapiens
Database: Enrichr library LINCS L1000 Chem Pert
Set type: genes differentially expressed after treatment with a drug or compound
Resource: https://clue.io/

Up-regulated or higher (22):
NRIP1 DTL SOX11 NPAS2 CYP2C9 WNT7A CRYGB WSB2 LDLRAP1 ANAPC5 PMEPA1 CRY2 MLEC KLHL26 PKLR PRSS23 RASGRP2 WWC2 DDX19A RECK REEP4 IRF5

Down-regulated or lower (58):
- SGCB (sarcoglycan beta)
- ZNF821 (zinc finger protein 821)
- GNL3L (G protein nucleolar 3 like)
- ATF5 (activating transcription factor 5)
- CADM4 (cell adhesion molecule 4)
- AVEN (apoptosis and caspase activation inhibitor)
- ZMYM2 (zinc finger MYM-type containing 2)
- STK10 (serine/threonine kinase 10)
- PIN1 (peptidylprolyl cis/trans isomerase, NIMA-interacting 1)
- SRC (SRC proto-oncogene, non-receptor tyrosine kinase)
- CREB1 (cAMP responsive element binding protein 1)
- ATF4 (activating transcription factor 4)
- RAI14 (retinoic acid induced 14)
- PNLIPRP2 (pancreatic lipase related protein 2 (gene/pseudogene))
- PSME2 (proteasome activator subunit 2)
- DNAJC22 (DnaJ heat shock protein family (Hsp40) member C22)
- PMPCA (peptidase, mitochondrial processing subunit alpha)
- C2 (complement C2)
- LAMP5 (lysosome associated membrane protein 5)
- CD320 (CD320 molecule)
- EPB41L1 (erythrocyte membrane protein band 4.1 like 1)
- ZSCAN5A (zinc finger and SCAN domain containing 5A)
- CD7 (CD7 molecule)
- ERBIN (erbb2 interacting protein)
- ARPC2 (actin related protein 2/3 complex subunit 2)
- HDGFL3 (HDGF like 3)
- TMEM230 (transmembrane protein 230)
- CIB2 (calcium and integrin binding family member 2)
- ASMT (acetylserotonin O-methyltransferase)
- ENPP1 (ectonucleotide pyrophosphatase/phosphodiesterase 1)
- DUSP3 (dual specificity phosphatase 3)
- NUCB2 (nucleobindin 2)
- NSG1 (neuronal vesicle trafficking associated 1)
- PMP22 (peripheral myelin protein 22)
- CROCC (ciliary rootlet coiled-coil, rootletin)
- PLK1 (polo like kinase 1)
- ASAP3 (ArfGAP with SH3 domain, ankyrin repeat and PH domain 3)
- ALAS1 (5'-aminolevulinate synthase 1)
- ANGEL2 (angel homolog 2)
- CPNE6 (copine 6)
- CCL18 (C-C motif chemokine ligand 18)
- ALDOB (aldolase, fructose-bisphosphate B)
- RARB (retinoic acid receptor beta)
- DPF2 (double PHD fingers 2)
- NFATC4 (nuclear factor of activated T cells 4)
- CEP57 (centrosomal protein 57)
- RRP8 (ribosomal RNA processing 8)
- CDC14B (cell division cycle 14B)
- ST3GAL6 (ST3 beta-galactoside alpha-2,3-sialyltransferase 6)
- FAM234B (family with sequence similarity 234 member B)
- NUP133 (nucleoporin 133)
- ITGAE (integrin subunit alpha E)
- LINC01565 (long independently transcribed non-coding RNA 1565)
- EEF1D (eukaryotic translation elongation factor 1 delta)
- NR2F6 (nuclear receptor subfamily 2 group F member 6)
- NPBWR2 (neuropeptides B and W receptor 2)
- CACNB1 (calcium voltage-gated channel auxiliary subunit beta 1)
- ITGB3 (integrin subunit beta 3)
